# Ifosfamide-11000 uM in DMSO-Rat-Primary rat hepatocytes-1d

Organism: Rattus norvegicus
Source: Enrichr library DrugMatrix
Set type: genes differentially expressed in rat or human cells and tissues after a compound
Resource: https://ntp.niehs.nih.gov/drugmatrix/

Up-regulated or higher (237):
Acot13 Acy1 Adam15 Adora3 Agt Ahcy Akr1b15 Akr1c14 Akr7a3 Anapc11 Ang Anp32a Apcs Armc10 Atf3 Atp5f1a Atp5f1c Atp5mc1 Atp5mc3 Atp6v0b Baat Bag3 Banf1 Bnip3l Brd2
Bsg Btg2 Bzw1 C13h1orf115 C17h6orf62-ps1 C3 C4bpb C9 Canx Capn15 Ccdc28a Ccdc86 Ccng1 Cd2ap Cdkn1a Cdv3l1 Chd7 Chst10 Churc1 Cipc Cks2 Clcc1 Cldnd1 Clta Cnot8
Cnppd1 Col18a1 Cops6 Cox17 Creg1 Csde1 Cxcl9 Cyp2e1 Cyp3a23-3a1 Ddi2 Ddx24 Dio3 Dkc1 Dnajb9 Dnajc3 Dnase2b Eef1b2 Eif2b3 Eif3a Eif3h Eif4a1 Ephx1 Esd Etf1 Fabp1
Fam162a Fam216a Fbxo7 Fgb Fth1 Gadd45a Gc Gchfr Gclc Gclm Gdi2 Glod5 Gnai3 Gsr Gsta2 Gstp1 Gstt3 Hcfc1r1 Hmga2 Hmox1 Hp Hsd17b6 HSD3B Hspa5 Hspa8
Hspb8 Ibsp Ifrd1 Inhbe Itgb1 Itih4 Kcna2 Khk Klf4 Klf6 Lamp2 Lcn2 Ldhal1 Lgals8 LOC100910973 Lurap1l Mag Map2k5 Mapk6 Med1 Mgat3 Mmp2 Mpp1 Mrpl41 Mrpl53
Mrps18b Mrto4 Msmo1 Mterf4 Nap1l1 Nlgn2 Nptxr Nqo1 Nsa2 Nupr1 Odc1 Oser1 Osgin1 P4hb Pabir1 Pah Pdcd2 Pdrg1 Pelo Perp Pgk1 Pgrmc1 Pigr Plg Pmvk
Pnpla2 Pold4 Pon1 Popdc2 Ppif Ppp1r3c Prps1 Psma1 Psma4 Psma5 Psmb4 Psmc1 Psme3 Ptgr1 Pts Ran Rarres2 Resf1 Retsat Rhoa Rnf10 Rpl10 Rpl12 Rpl6 Rps11
Rps3a Rpsa S100a10 Sars1 Scn4a Sec22b Secisbp2l Selenop Serpina3c Serpina3m Serpina3n Serping1 Sert1 Sertad1 Sft2d2 Skap2 Slc19a2 Slc35f5 Slc39a4 Slc3a2 Slc40a1 Slc4a4 Slc6a18 Smad5 Sod2
Son Spcs3 Srrm2 Srsf11 Srxn1 Stip1 Stk38 Stx4 Sypl1 Tacr1 Tars1 Tbca Tcp1 Tgoln2 Tmed2 Tmem128 Tmem176a Tob2 Tollip Tsku Tubb4b Txn1 Txnl4b Ube2g2 Ube2j1
Ube2j2 Ugdh Utp3 Vdac2 Vdac3 Vkorc1 Vps51 Vtn Wfdc2 Ybx1 Zfp36l1 Zwint

Down-regulated or lower (363):
Slc25a3, Sod1, Ccl2, Plbd2, Cdc42, Stt3b, Maob, Rbm10, Exosc4, Swi5, Havcr1, Kmt5a, Fbxw5, Tmbim6, Cdh1, Nudt21, Nedd4, Tpm4, Vmp1, Cln8, Armc5, Naxe, Laptm4b, Selenoh, Hmgn1,
Rps20, Mdh2, Mrps24, Mgmt, UGT1A6, Dab2ip, Tmem256, Rps10, Atp6v1f, Mpc1, Prdx4, Jagn1, Prdx1, Rpl32, Crb3, Dnpep, Msrb1, Nfe2l2, Psme2, Rbpms2, Cops9, Rbis, Ankrd13c, Tagln2, Pfdn5,
Dnajc15, Plat, Cebpd, Pdlim1, C2, Gusb, Ldha, Cyb5a, Pdlim5, Stap2, Macroh2a1, Tprg1l, Gabarap, Ythdf3, Lsr, Mtarc2, Tmed10, Tuba1b, Lhpp, Srm, Cuta, Nme3, Cpb2, Plcg1, Guk1,
Rnf128, Cox14, Jtb, Selenow, Ltap1, Psmb9, Dcakd, Akt1, Agrn, Avpr1a, Cnp, Rbm39, Tmem223, Eif4ebp1, Pfdn1, G3bp2, Tmod3, Cbx5, Psmd2, Hbs1l, Atp5pb, Lamtor2, Yrdc, Urod, Cela1,
Ilk, Kat2b, Gnb1, Tmpo, Raly, Tmem50a, Ccn2, Dync1i2, Tpd52l2, Tmem43, Nedd8, Ckap5, Brox, Rbm8a, Ube2v2, Slc22a18, Erp29, Prim1, Rps15, Cd63, Bri3, Ccdc12, Xpo7, Uqcc2, Cstb,
Bax, Alb, Cfl1, Ube2r2, Psmg1, Ppp2ca, Pitpnb, Grpel1, Puf60, Spp2, Clu, Dohh, Vps9d1, Tagln, Skic8, Gspt1, Gpnmb, Arhgap21, Cacul1, Clns1a, Tes, Ndufs7, RGD1564906, Atp5po, Apoc1,
Tspan12, Aldh3a2, Rraga, Ddx42, Poglut1, Ints14, Sub1, Pdia3, Mrps33, Osbpl9, Eif4e2, Decr1, Papss2, Selenof, Nme2, Tnip1, Tgm2, Rps19, Adss2, Mpst, Arl2bp, Hexa, Trappc1, Vps72, Sms,
Fkbp1a, Apoe, Acta1, Memo1, Tpt1, Hadh, S100a16, Rab11a, Fbxl5, Dusp3, Cox7b, Diaph1, Fads3, Tomm20, Wdr83os, Dsp, Commd8, Vps29, Babam2, Phlda3, Ctsf, Yipf5, Ccdc17, Myh9, Prph,
Atp6v1c1, Cox19, Plaat3, Atp5mc2, Ctsl, Tmem9b, Coa5, Wdr1, Mat2b, Rack1, Proc, Psmc2, Dynll1, Pgam1, Psma2, Calm3, Nubp1, Irak1, RGD1561181, Akr1a1, Cnih4, Pon2, Wbp2, Rbbp7, Man2a1,
Snw1, Hprt1, Cdh17, Ca2, Rbp1, Tle5, Gadd45gip1, Cavin3, Kmt5c, Hmgn3, Ccz1, Ppa1, Ndufb8, Calm2, Nr0b2, Fhl2, Mrps7, Acaa2, Ninj1, Dram2, Dalrd3, Snn, Cycs, Plpp2, Rpl39,
Nek6, Acsl4, Pawr, Fam98a, Sec11a, Immt, Grhpr, Mgst1, Epcam, Rpl29, Wsb2, Mbd3, Flna, Lgals3, Alad, Ndufb11, Gbe1, Xpo1, Pdpk1, Slc19a1, Tln1, Rhoc, Itih3, Fcgrt, Sdhd,
LOC684894, Ip6k1, Btf3, Rnls, Echdc2, Ap2m1, Derl1, Ttyh3, Hspe1, Mxd4, Sptbn1, Prdx2, Tmem205, Shfl, Ndufa5, Jup, Nipsnap1, Mrps12, Mfge8, RGD1561117, Iftap, Cr1l, Gars1, Pnrc1, Micos10,
ARD1, Cav1, Slc31a2, Wdr36, Dhrs1, Use1, Zfand6, Mrpl11, Rnpep, Txndc15, Acadl, Nipsnap3a, Bex3, Cdipt, Carhsp1, Ubr7, Slc38a4, Pcbp1, Reep6, Ola1, Rps17, Snrnp27, Tceal9, Ddx54, Nme1,
Dis3l, Dstn, Snrpel1, Atp5f1d, Fez2, Alg5, Cnn3, Nap1l4, Lypla2, LOC302085, Arhgef7, Itpa, Serpina10, Snx5, Snrnp200, Ddx39a, Cyp2c22, Cib1, Rmi1, Glb1, Cdc50a, Mrpl17, Tmed9, Txndc12, Rnf7,
LOC685548, Sh3bgr, Inpp5f, Dync1li2, C1h11orf58, Apoa2, Rps8, Ssr2, Myadm, Serpinb9, Emc10, Abcb11, Palm2akap2
